Organism: Homo sapiens
Source: Enrichr library LINCS L1000 Chem Pert
Set type: genes differentially expressed after treatment with a drug or compound
Resource: https://clue.io/

Up-regulated or higher (188):
ABCC6 ABCF3 ACAD8 ACAT2 ACO2 ACOT9 ACOX3 ADAM17 ADAM22 ADAM23 ADARB1 ADCYAP1 AKR1C3 AKT1 ALDH7A1 ANGEL2 ANP32A AOX1 APOE AQP1 ARHGAP12 ARHGAP28 ARHGEF18 ARID1A ARID4B
ATF7IP ATP2B2 ATP6V0A2 AURKA AVEN BATF BCL7C BEST2 BHMT2 BIRC5 C10orf95 C1QA C1QB C2CD2L CA12 CACNA1D CACNA1F CALU CAPN1 CASQ2 CBFA2T2 CCDC144A CCNA1 CCNA2 CCND2
CD300A CD3E CDC20 CDK13 CDKN2D CDS2 CEP68 CEP85 CFH CHERP CLPX CLU CMPK1 CNPPD1 COL1A1 COPS7B COPS8 CPNE3 CPOX CREBL2 CRH CRISP1 CRYGB CRYGC CTBP2
CTNNA1 DAPK1 DBH DCTD DDX52 DHRS12 DICER1 DPM2 DSG2 DST DSTNP2 DTL EDEM3 EI24 EID1 EN2 ENDOU ENSA EP400 EPS8L1 ETV2 FAM174C FBXO24 FSHB FSHR
GALR2 GHR GK GNAI3 GNG12 GRK6 GRM1 GSC2 GTF2H3 HAB1 HIGD1B HLA-F-AS1 HMGXB4 HTR5A IDUA IFT122 IGF1R IGHA1 IL16 IL6ST KAT8 KATNA1 KCNF1 KCNH6 KCNJ13
KDM6A KRAS KRIT1 LFNG LHCGR LIG3 LIMCH1 LINC00115 LMX1B MIA2 MXI1 NAXD NFYA NOP14-AS1 NOTCH1 NOX4 NR2F6 NSG2 NTRK1 NTRK2 NUP62 OGFRL1 PAGR1 PID1 PLS1
PLXND1 PMVK PNP PPP1R3D PPP2R3B PPP6R1 PROM1 PRPF18 PTGES PTK2B PTPN12 PTPRF RAB3GAP2 RALBP1 RAP2A RELB RIPOR1 RMC1 RRAGA SEPTIN6 SLC17A7 SPP1 STUM TAF1A TAF7L
TCP10L3 TCP11L1 TDRD3 THAP12 TLR5 TMF1 UBR7 VCAM1 ZNF492 ZWILCH ZWINT ZXDB ZXDC

Down-regulated or lower (190):
AARSD1, AASDHPPT, ACTR2, ACTR5, ADCY1, ADCY2, ADD3, ADGRB1, ADGRE3, ADGRE5, ADSL, AGK, AKR1C1, ALDOC, AMD1, APOBEC3G, ARAP2, ARHGAP25, ARHGEF12, ARID4B, ARL6IP4, ASAH1, ASB1, ASB8, ASMT,
ATP2A3, ATP2C1, ATP5MG, ATP6V1D, ATP9A, ATXN7L1, B3GALT1, BAHD1, BAZ2A, BEND5, BLCAP, BLK, BMP4, CACNA1I, CALHM2, CALY, CAPZB, CASP1, CASP10, CBX3, CCHCR1, CCL18, CCNH, CCNT2, CCZ1,
CD207, CD3G, CD4, CD7, CD74, CDKL5, CEBPE, CENPE, CEP135, CEP57, CGA, CHD3, CHD4, CHD7, CHRNA4, CHRNA6, CHRNG, CIRBP, CLCA1, CLEC4M, CLINT1, CNOT7, COA1, COBLL1, COL19A1,
COPB2, CROCC, CRYBB1, CRYZ, CSNK2A1, CTNND1, CTSE, CXCR1, CYP1A1, DAXX, DBP, DEGS1, DIMT1, DKK3, DNAJA2, DNAJB5, DNAJC4, DNAJC6, DSCC1, DSP, DUSP4, DVL2, EED, EFCAB14, EIF2AK1,
EIF4A1, ELK4, ELMO1, EPB41L1, EPS8L3, ESRRG, FAM13A, FBLN2, FBRS, FBXO11, FERMT2, FKBP1A, FOXM1, FRMPD1, FUBP1, FXR2, GABPA, GABRR2, GAPDH, GATA3, GCNT1, GFI1B, GFPT1, GHITM, GLOD4,
GLRX, GMIP, GPR161, GPR25, GPRC5B, GRM4, GTF2H5, GUCY1A2, HCG4, HEATR1, HLA-DMA, HLA-DRA, HLF, HLTF, HMG20B, IGF2R, INTS15, KLF15, KLK8, KNG1, LINC01565, LRCH1, MACF1, MNAT1, MOG,
MSH6, MYL9, MYO1F, NIPSNAP1, NOSIP, NPAS2, NPRL3, NVL, P2RY13, PCM1, PIGB, PLK1, POLD4, POLR1HASP, POP4, PRR15L, PXMP2, RAC2, RFX5, SHB, SMNDC1, STAT5B, TAF6, TCERG1, TLN2,
TMCO1, TOP2A, TRAPPC6A, UBE3C, URI1, USP14, UTP25, VAV3, WIPF2, ZC2HC1C, ZNF839, ZNHIT1, ZPBP, ZRSR2, ZSCAN12

Gene set: CPC018 MCF7 24H-trichostatin a-10.0
